Gene set: Rivaroxaban
Species: Homo sapiens
Database: Enrichr library LINCS L1000 Chem Pert Consensus Sigs
Set type: genes differentially expressed after treatment with a drug or compound
Resource: https://maayanlab.cloud/sigcom-lincs/#/Download

Up-regulated or higher (245):
PAK1 IGF1 CDK2 ADRA2A NID1 RBM6 BCHE SERPINH1 UCP2 MFAP5 ADPGK DLX2 STK17A IARS2 TFCP2 RET NBPF10 HOXB6 GOLGA8H HSPH1 SNRNP70 BTBD3 PRSS21 SCP2 MIA
KAT2A NCAPD3 SLC20A1 XAF1 TGFBR3 RTN2 CHD1L TACC2 AHNAK2 GPC3 AKR1C1 LPL POLE2 ABCA3 OSBPL10 TAF2 MAN2C1 MPPED2 FGF9 EML3 MATN2 SCAF4 GUSB NCALD CCNL2
COL3A1 FANCI LAMP5 NOTCH2 PCCB TBC1D2B RBM34 BABAM1 PON2 WASL HOXB2 SMARCC2 HOXB5 MUC4 DNM1L COL4A2 ZIC1 PCSK5 CD36 STK10 MFAP2 NEFH MAP7 MAST2 HOMER3
GGA3 AKR1C3 TENT5A POSTN SNTB2 CD320 TFF3 MGP TM2D3 ANPEP MINPP1 SPON1 SLIT2 NES FABP4 CAPRIN2 BST2 TMEM131 PRKDC WT1 PAXIP1 GRIA2 LAMA4 ISLR MICAL3
SLC35E2B SIDT2 ZBTB20 CAVIN3 SPP1 PRC1 ZWINT ANKRD36 NR2F2 L1CAM CDC45 CALCA LTBP2 PTN RGS5 PNN NUP85 MECOM GALNT11 HSD17B11 PPFIBP1 PLXNA2 NOTCH1 CKAP2 AKR7A3
AKR7A2 LSM5 RFX5 TCN1 NARS2 BGN TCF4 EGFL6 IFI27 DEPP1 KCTD12 OTUD3 SFRP4 PCLAF ARL4A CALML4 SELENOP GAS1 GOLGA8A AGTR1 HSPA1A AKR1C2 CFH EDRF1 FMOD
REV1 GRK5 FEN1 HEATR1 HSPA6 ZC3HAV1 IL17RB ALG8 TCTA C7 C4BPA PLXNA1 HSPA8 USP18 IRAK1 LGALS3BP RUFY3 SNAP29 LY6E CLIC5 TCF12 SPEN BEX3 HOXC6 ASRGL1
CXCL2 THAP12 NOTCH2NLA SCGB1D2 TIMP1 EXT1 ITIH5 AZGP1 OPN3 HEY1 CYP3A5 NKTR SYBU GABRP SCGB2A2 RSF1 SUCLG2 DST TYMS DDX11 SASH1 CCN3 TSPAN8 COL16A1 PRAME
SMC1A NAV3 AMDHD2 INPP5A SACS KBTBD11 RUNX3 LAMB1 KMT5B MSLN FLRT2 ARHGEF40 MXRA5 UVRAG CXCL6 SCGB2A1 DPP4 MSX1 CLNS1A PLAGL1 CFB CCNF PCNA ADGRL2 MCM3
SLC75A1 SUGP2 OBSL1 ASPN CXCL14 ASS1 PBX3 SLC26A2 TAC1 RTN1 ICMT SKP2 COL9A3 SERTAD2 MCM7 HOXC10 IDE PI4KA RFXANK NPY1R

Down-regulated or lower (244):
ABCC5, ACTA2, ACTG2, ACVR1B, ADA2, ADD3, ADM, ADORA2B, AGTPBP1, AK4, AKIRIN1, ALCAM, ALDH1A1, ALDH2, ALDH3A1, ALDOA, AP1M2, APOBEC3A, AQP9, AREG, ARL8B, ARRB2, ATF3, ATP6V1D, ATP6V1G1,
AXL, BAMBI, BEX4, BIRC3, BLNK, BPHL, C5AR1, CAMP, CAV2, CCN1, CCNB1IP1, CD2, CD38, CD3D, CD3E, CD48, CD52, CD74, CD86, CD9, CDA, CDC37L1, CDC42, CDKN1A, CEACAM6,
CEACAM8, CEBPB, CHI3L1, CHMP6, CHST15, CLC, CLDN10, CLEC5A, CLU, CNN1, CNN2, COQ2, CORO1C, CPA3, CRCT1, CRISP3, CRISPLD2, CRK, CRNN, CSRP1, CSRP2, CST4, CST7, CSTA, CTSH,
CTSS, CXCL5, CXCL9, CYBB, DEFA4, DEFB1, DHRS3, DHRS9, DHTKD1, DNTT, DUSP5, ECHDC3, EEF1AKMT3, EIF2AK3, EIF5A, ELF3, ENOPH1, EPB41L4B, EPCAM, ERBB4, EREG, EVI2A, EZR, FCN1, FGF13,
FGFR3, FHOD3, FLNA, FLNB, FOSL2, FPR1, FTH1, FXYD2, GDF15, GLTP, GM2A, GNG7, GPRC5A, GZMA, GZMB, GZMK, HACD1, HAT1, HDDC2, HLA-DRB1, HOPX, HPSE, HSD11B1, IFI30, IL2RG,
IL7R, JARID2, KCNJ15, KCNJ16, KLRB1, KRT13, KYNU, LAMP3, LBH, LCK, LCN2, LEF1, LEFTY1, LPAR6, LST1, LTF, MAL, MAP1LC3B, MAT2A, MB, MGAM, MLF1, MMP3, MSMO1, MT1E,
MT1X, MYLK, NAMPT, NEBL, NINJ1, NLRP2, NMU, NPC2, PADI2, PDGFA, PHLDA1, PI3, PKIG, PLBD1, PLIN3, PLPP3, POLE3, POU2AF1, PPP1R3C, PRG2, PRKCH, PRKCQ, PSAP, PSME1, PTP4A1,
RAB21, RAB25, RAB5A, RAD23B, RASGRP1, RBM3, RBM47, RBPMS, RCAN1, RCBTB2, REEP5, RHCG, RHOB, RIOK3, RIPK4, RMND1, RNF167, RRAGD, S100A12, S100A7, S100A8, S100A9, S100P, SAT1, SDC1,
SDC4, SELL, SERP1, SERPINB1, SERPINB2, SERPINB9, SESN1, SET, SKAP2, SLC1A1, SLC22A4, SLC39A8, SLC7A11, SLC7A5, SPINT2, SPRR3, SRC, SSBP2, STC1, STK39, STXBP2, SUPT3H, TBC1D9, TFPI, TFPI2,
TGFA, TMEM38B, TOX3, TPM4, TREM1, TRIB2, TSPAN31, TUBB2A, TUFT1, UBE2E1, UST, VAMP8, VCAN, VPREB1, YPEL5, ZBTB10, ZNF134, ZNF586, ZNF91
